Organism: Rattus norvegicus
Source: Enrichr library TG GATES 2020
Set type: genes differentially expressed in rat or human cells and tissues after a compound
Resource: https://toxico.nibiohn.go.jp/english/

Genes (66):
- Pde4b (phosphodiesterase 4B)
- Id2 (inhibitor of DNA binding 2)
- Cav2 (caveolin 2)
- Slc6a6 (solute carrier family 6 member 6)
- Ip6k2 (inositol hexakisphosphate kinase 2)
- Edc3 (enhancer of mRNA decapping 3)
- Slc16a6 (solute carrier family 16, member 6)
- Thrsp (thyroid hormone responsive)
- LOC100912167 (uncharacterized LOC100912167)
- Crem (cAMP responsive element modulator)
- Slc22a5 (solute carrier family 22 member 5)
- Psat1 (phosphoserine aminotransferase 1)
- ALDR5
- Vegfb (vascular endothelial growth factor B)
- Klf9 (KLF transcription factor 9)
- Fbxo30 (F-box protein 30)
- Dcn (decorin)
- Slco1a4 (solute carrier organic anion transporter family, member 1a4)
- Tsc22d1 (TSC22 domain family, member 1)
- Btg2 (BTG anti-proliferation factor 2)
- Mpzl2 (myelin protein zero-like 2)
- Rasgef1b (RasGEF domain family, member 1B)
- Spc24 (SPC24 component of NDC80 kinetochore complex)
- Tle1 (TLE family member 1, transcriptional corepressor)
- Aspa (aspartoacylase)
- Scd (stearoyl-CoA desaturase)
- Mgat2 (alpha-1,6-mannosyl-glycoprotein 2-beta-N-acetylglucosaminyltransferase)
- Polg2 (DNA polymerase gamma 2, accessory subunit)
- Fabp5 (fatty acid binding protein 5)
- Tkfc (triokinase and FMN cyclase)
- Slc2a5 (solute carrier family 2 member 5)
- Ca2 (carbonic anhydrase 2)
- Nufip2 (nuclear FMR1 interacting protein 2)
- Rgs16 (regulator of G-protein signaling 16)
- Cxcl1 (C-X-C motif chemokine ligand 1)
- Il6r (interleukin 6 receptor)
- Ppp1r3b (protein phosphatase 1, regulatory subunit 3B)
- Arhgef26 (Rho guanine nucleotide exchange factor 26)
- Arpc4 (actin related protein 2/3 complex, subunit 4)
- Spc25 (SPC25 component of NDC80 kinetochore complex)
- Tnfrsf11b (TNF receptor superfamily member 11B)
- Gck (glucokinase)
- Sik1 (salt-inducible kinase 1)
- Pla2g12a (phospholipase A2, group XIIA)
- Bmpr2 (bone morphogenetic protein receptor type 2)
- Fasn (fatty acid synthase)
- Nrbp2 (nuclear receptor binding protein 2)
- Rpp38 (ribonuclease P/MRP subunit p38)
- RT1-Ba (RT1 class II, locus Ba)
- Cyp3a23-3a1 (cytochrome P450, family 3, subfamily a, polypeptide 23-polypeptide 1)
- Hyls1 (HYLS1, centriolar and ciliogenesis associated)
- Aldh1b1 (aldehyde dehydrogenase 1 family, member B1)
- Herpud1 (homocysteine inducible ER protein with ubiquitin like domain 1)
- Tagln (transgelin)
- Krt10 (keratin 10)
- Stard13 (StAR-related lipid transfer domain containing 13)
- Mgam (maltase-glucoamylase)
- Idi1 (isopentenyl-diphosphate delta isomerase 1)
- Cdc42ep4 (CDC42 effector protein 4)
- Acer2 (alkaline ceramidase 2)
- Trim36 (tripartite motif-containing 36)
- Klf13 (KLF transcription factor 13)
- Pklr (pyruvate kinase L/R)
- Proser2 (proline and serine rich 2)
- Rchy1 (ring finger and CHY zinc finger domain containing 1)
- Pnpla3 (patatin like domain 3, 1-acylglycerol-3-phosphate O-acyltransferase)

Set: 24hr erythromycin ethylsuccinate
